# MW-SHH-97

Organism: Homo sapiens
Source: Enrichr library LINCS L1000 Chem Pert Consensus Sigs
Set type: genes differentially expressed after treatment with a drug or compound
Resource: https://maayanlab.cloud/sigcom-lincs/#/Download

Up-regulated or higher (244):
ABAT, ABLIM1, ACTA2, ADA2, ADGRL2, AEBP1, AHNAK2, AKAP12, AKR1B1, AKR1B10, ALCAM, ALOX5, ALOX5AP, ANXA3, AOPEP, ARHGDIB, ARL6IP1, ARMCX1, ARMCX2, ASPM, ATP2A3, BACE2, BAZ1A, BCHE, BNC2,
BTG2, C7, CALML5, CAPN3, CARHSP1, CD200, CDC20, CDH6, CDKN2C, CEACAM6, CFD, COCH, COG7, COLEC12, CORO1A, CREB1, CST6, CSTA, CTSC, CTSH, CTSS, CX3CR1, CXCL1, CXCL12, CXCL6,
CYBA, CYCS, CYP4B1, DHRS2, DLK1, DPYSL3, ECD, EFR3A, EIF2S3, EIF5A, EMP2, ENOPH1, ERMP1, FABP4, FABP5, FARP1, FBXL7, FES, FGFR2, FHOD3, FLRT3, FLT3, FMO1, FOLR1, FST,
FSTL1, G3BP1, GALC, GATM, GPI, GPRASP1, GSTA4, HACD2, HCLS1, HLA-DPA1, HLA-DPB1, HNRNPA2B1, HPGD, HS2ST1, ID3, IFRD2, IGFBP5, IQGAP1, ISL1, JCHAIN, KCNJ15, KIF20A, KLK11, KLK7, KRT13,
KRT19, KRT6A, KRT7, LAMP5, LBH, LSM5, LXN, LYZ, MAB21L2, MAF, MAPK1, MATN2, MEIS2, METTL9, MKNK2, MOAP1, MSMB, MXRA5, MXRA7, MYH10, NBL1, NDN, NEFM, NETO2, NFATC3,
NLRP2, NMU, NPIPB3, NPY, NR1D2, NR4A1, NR4A2, NRCAM, NSG1, NTS, NUSAP1, OAT, OPN3, P4HB, PAPSS2, PARP2, PCP4, PCYOX1L, PDCD4, PDE4B, PDIA4, PDIA6, PEG10, PEG3, PKIA,
PLAC8, PLXNC1, PMEL, POLR2I, PPP2R3A, PPP2R3C, PPP3CA, PPP4R3A, PROS1, PRPF4, PRPH, PRTN3, PRUNE2, PTGER4, PTTG1, PUF60, PYCARD, QPCT, RAB11FIP2, RAB38, RAC2, RAI2, RALGAPA1, RARRES2, RBP1,
RGS17, RGS4, RNF128, RNF144A, ROBO1, RPL39L, RPRD1A, RRM1, SATB1, SCG5, SCNN1A, SEC31A, SERPINB3, SERPINB4, SERPINB9, SERPINF1, SGCE, SH3YL1, SHCBP1, SKAP2, SLC15A2, SLC2A10, SLITRK5, SLPI, SMARCA1,
SMC1A, SMCO4, SOAT1, SOBP, SORL1, SPG11, SPRR1A, SPRR1B, SPTSSA, SRD5A1, SRPRA, SRPX, STAR, TACSTD2, TFDP1, TFPI2, TLE4, TM7SF3, TM9SF2, TMEM123, TMEM131, TMEM45A, TOB1, TOR1AIP1, TP53BP1,
TRA2A, TSPYL5, TUSC3, TXNDC9, TYRP1, UBAP2, UBE2A, UBE3C, UCP2, UPK1B, URI1, VCAM1, WWTR1, XPO7, ZBED2, ZNF160, ZNF185, ZNF331, ZNF652

Down-regulated or lower (246):
ABCA2, ABCC4, ABCG2, ADH1A, ADH1B, ADIPOR2, AIM2, AKR1C3, ALDOB, ANXA13, APBB2, APOC3, AQP4, AQP9, ASNS, ATF3, ATF5, BATF3, BCL2L1, BIN1, BLNK, BRD4, C4BPA, C4BPB, C6,
C9, CA2, CALB2, CALCOCO2, CALML4, CCDC92, CCL4, CCL8, CCR1, CCR7, CD163, CD9, CDC34, CDH17, CDK5RAP1, CDK5RAP3, CFHR4, CHI3L1, CIAO3, CIDEC, CLC, CLCA1, CLEC3B, CLMN, COBL,
CRP, CST3, CTH, CXCL11, CYP1B1, CYP2C9, CYP2E1, CYP3A4, DAAM2, DEPP1, DLX2, DMPK, DNAJB6, DNPEP, DPM3, DRAM1, DRC9, EDN3, EFHD1, EFNB2, ELN, EMP1, EMP3, ENO2, EPHX1,
EPS8, ETNPPL, F12, F5, F9, FABP1, FIS1, FN1, FOSL1, FOXA2, FOXC1, FOXG1, FPGS, FZD2, G6PD, GABARAPL1, GAD1, GAPDH, GC, GLCE, GLUL, GNA15, GNG11, GPM6A, GPR171,
GRB7, GZMB, HACD1, HEBP2, HEPH, HIP1R, HMOX1, HOXB6, HP, HPR, HSPA6, HTRA2, IER3, IFI44L, IFITM1, IFNGR1, IGF2BP3, IGFBP1, IL7R, ISG15, JUND, KCND3, KCTD5, KIAA0040, KLF9,
LACTB2, LBP, LGALS4, LGMN, LMNA, LOX, LPIN2, MAP3K7CL, MAPKAPK2, MAPKAPK5, MAPT, MBOAT7, MECOM, MERTK, MFAP5, MGLL, MMP12, MMP19, MMP3, MREG, MRPS2, MSX1, MT1M, MUC2, MUC5B,
MYB, MYC, MYLK, MYO6, NACC2, NFIL3, NMT2, NQO1, NR1H3, NRN1, ORM1, PAEP, PCK1, PCSK6, PDE4DIP, PDGFA, PF4, PGGHG, PHLDA1, PHLDA2, PLA2G2A, PLA2G4A, PLA2G7, PLEKHB1, POLR1D,
POSTN, PPP2R5E, PRR7, PSAT1, PSMB4, PSMD10, RAB13, RBM34, RETREG1, RGL1, RNASE1, RRP12, SCGB1D2, SCGB2A2, SCML1, SCRG1, SDC4, SERPINA3, SERPINC1, SFN, SI, SLAMF1, SLC1A3, SLC22A1, SLC26A3,
SLC30A1, SLC6A1, SLC7A11, SLCO1B3, SLCO4A1, SMOX, SNX11, SORBS1, SPINK1, SPINK4, SPON1, SPRED2, SQSTM1, ST18, STC2, STK26, SYBU, TAGLN2, TF, TFEC, TFF1, TIMP4, TKT, TLR4, TM4SF4,
TNIP1, TPST2, TRAF3IP2, TRIM2, TRMT11, TSC22D1, TSC22D3, TXNL4B, UGT2B15, UGT2B4, UGT8, VDR, VEGFA, VNN1, VPS37B, VPS72, WBP2, ZBTB16, ZIC1, ZNF593, ZNHIT1
